# Spleen Duodenum Lymphotoxin Ltbr GSE126115 1

Organism: Mus musculus
Source: Enrichr library RNAseq Automatic GEO Signatures Mouse
Set type: genes differentially expressed between conditions of a GEO RNA-seq study

Up-regulated or higher (250):
1810055G02Rik, 2200002D01Rik, 2900026A02Rik, Abcd3, Abhd17c, Abhd2, Ace2, Acot11, Ada, Adgra3, Agr2, Ahcyl1, Akp3, Aldh4a1, Aldob, Alpi, Anpep, Anxa4, Ap1m2, Apoa1, Apoa4, Apob, Apoc2, Arf4, Por,
Arhgef16, Arhgef26, Arhgef5, Arl1, Atp10b, Atp1a1, Atp1b1, Atp2b1, Atp8b1, Atp9a, AU040320, B3gnt3, Bcar1, Bcl2l14, Bdh1, Bkgd, Bmpr1a, Bpnt1, Btnl1, Ca9, Ccl25, Cdh1, Cdh17, Cdhr2, Cdhr5,
Cdkn1a, Cds1, Cep170b, Ces2c, Cgn, Cgref1, Chdh, Cilk1, Ckb, Ckmt1, Clca1, Cldnd1, Clrn3, Clstn1, Creb3l3, Crip1, Crybg2, Scp2, Ctnna1, Cttn, Cx3cl1, Cyb561, Cyb5b, Cyp3a13, Cyp4f14,
Cystm1, Dag1, Defa24, Dgat1, Dgat2, Dhrs1, Gpt, Dsc2, Dsg2, Dsp, Dstn, Efcab14, Elovl7, Emp1, Entpd7, Entpd8, Epb41l4b, Epcam, Ephx2, Eps8, Eps8l3, Espn, Exoc3l4, F11r, Fam234a,
Fam3b, Fat1, Fcgbp, Fnbp1l, Frk, Fuom, Gale, Galm, Gata5, Gfpt1, Gipc2, Gm10359, Gm12671, Gpa33, Gpd1, Grb7, Gsdmd, Gsta4, Gsto1, Gstt3, Gucy2c, H2-Q1, H2-Q2, Heph, Hnf4a,
Hook2, Ifi27l2b, Ifit1bl2, Igsf23, Il13ra1, Ireb2, Irf6, Jup, Rbp2, Kif1c, Krt19, Krt20, Krt8, Lamb1, Lasp1, Lct, Ldb3, Letm1, Lgals4, Liph, Lurap1l, Lypd8, Mapk3, MARC2, Mdh1,
Mdh2, Meis2, Mfsd6, Mgam, Misp, Mttp, Muc13, Muc17, Myh14, Myo15b, Myo1a, Myo5b, Myo6, Nckap1, Nherf1, Nhsl3, Ogdh, Papss2, Pcdh1, Pgap6, Ggt1, Pheta1, Pisd, Pkp4, Plcb3,
Plekhb2, Plekhh1, Plin3, Plpp2, Pls1, Prap1, Ptgfrn, Ptpn3, Ptprf, Reg1, Rfk, Rgs5, Rhoc, Rnf128, S100a10, S100g, Sccpdh, Sec31a, Sectm1b, Sel1l3, Serinc2, Serpinb6a, Sestd1, Sgpp2, Sh3d19,
Slc22a5, Slc25a10, Slc25a15, Slc26a6, Slc27a4, Slc35a3, Slc35d1, Slc39a9, Slc46a1, Slc4a4, Slc4a7, Slc5a1, Slc6a19, Slc6a8, Smim24, Spint1, Spint2, Src, Srxn1, St14, Stap2, Styk1, Sulf2, Sult6b2, Surf4,
Synpo, Tff3, Tjp2, Tkfc, Tm4sf20, Tm4sf5, Tmbim1, Tmbim6, Tmc4, Tmed4, Tmem45b, Tmem98, Tmprss2, Tmprss4, Tprn, Treh, Trp53inp2, Tspan3, Tymp, Ugdh, Ugt2b34, Unc5b, Vil1, Wsb2, Wwc1

Down-regulated or lower (250):
4930523C07Rik, AC182748.2, Acap1, Adcy7, Adgre5, AI467606, Prg3, Ankrd44, Arhgap15, Arhgap25, Arhgap30, Arhgap4, Arhgap45, Arhgap9, Arhgdib, Arhgef1, Arhgef6, Arpc5l, Atp13a2, Atxn7l1, B3gnt5, Bank1, BC017643, Bcl11a, Bnip2,
Btk, Btla, Carmil2, Ccm2, Cd180, Cd19, Cd2, Cd22, Cd300lf, Cd37, Cd52, Cd53, Cd79a, Cd79b, Cd83, Cd84, Cd86, Cd8a, Cdk17, Cdkn1b, Chst3, Cldn5, Cnn2, Cnr2, Cntrl,
Coch, Crlf3, Cxcl12, Cxcr5, Cyfip2, Cyrib, Cr2, Dennd4b, Dock11, Dock2, Dok3, Esyt1, Ets1, Evi2b, Fam107b, Fcer2a, Fcmr, Fcrl5, Fcrl1, Fli1, Fmnl1, Fyb1, Fyn, Gba2, Gimap1,
Gimap3, Gimap4, Gimap6, Gimap8, Gimap9, Git2, Gmfg, Gmip, Gngt2, Gpr18, Gramd1a, Grap, Grap2, Grin2c, Grk2, Grk6, Gvin3, Gvin4, H2-Oa, H2-Ob, H2-T10, Hhex, Hnrnph1, Hps3, Hvcn1,
Icam2, Icosl, Ifi203, Ifi208, Ifi209, Ifi213, Ighd, Ighm, Ikbkb, Ikzf1, Ikzf3, Il16, Il17ra, Il21r, Il2rb, Il6ra, Iqsec1, Irag2, Irf8, Itga4, Itgad, Itgal, Itgb7, Kcna2, Kcnab2,
Klf2, Klhl6, Lat, Lax1, Lck, Ldb1, Lpxn, Lrch4, Lrrk2, Lsp1, Ly6d, Ly9, Lyn, Macf1, Map4k2, Mapk8ip3, Marchf1, Mbnl1, Med12, Mef2c, Mndal, Ms4a1, Myo1g, Myo9a, Ncf4,
Nemp2, Nkg7, Notch2, Nsmaf, Nup210, Nxf1, Osbpl8, Pank4, Parvg, Phtf2, Pik3cg, Pik3r5, Pirb, Plcb2, Plcg2, Plek, Plxnc1, Pot1b, Pou2af1, Pou2f2, Ppp1r16b, Prkcb, Psen2, Ptpn1, Ptpn6,
Ptpn7, Ptprc, Ptprcap, Ptprj, Rapgef6, Rasal3, Rasgrp2, Rasgrp3, Rassf5, Rcsd1, Rims3, Ripor2, S1pr1, Samhd1, Samsn1, Sash3, Satb1, Scd1, Sell, Selplg, Sema3a, Septin1, Septin6, Spic, Sh2d3c,
Sh3bp5, Sh3kbp1, Siglecg, Slamf1, Slamf7, Slc2a3, Slc44a2, Slfn8, Snn, Snx2, Snx30, Sp140, Spn, Srgn, Stab2, Stap1, Star, Stat4, Stat5b, Stk10, Stk26, Stk4, Susd1, Swap70, Tacc1,
Tasl, Tbc1d10c, Tcp11l2, Tespa1, Tln1, Tlr1, Tm6sf1, Tmem154, Traf3ip3, Traf5, Trbc1, Trim30b, Trim34a, Trp53inp1, Trpm2, Trpv2, Tspan32, Tut4, Uimc1, Unc13d, Unc93b1, Vav1, Wdr91, Wipf1, Zeb2

Study: GSE126115
